# CPC014 HEPG2 6H-ei-156-10.0

Organism: Homo sapiens
Source: Enrichr library LINCS L1000 Chem Pert
Set type: genes differentially expressed after treatment with a drug or compound
Resource: https://clue.io/

Up-regulated or higher (136):
- CAT (catalase)
- IL16 (interleukin 16)
- AFF1 (ALF transcription elongation factor 1)
- EXT1 (exostosin glycosyltransferase 1)
- PPIA (peptidylprolyl isomerase A)
- MRPL24 (mitochondrial ribosomal protein L24)
- ITGA8 (integrin subunit alpha 8)
- NR0B1 (nuclear receptor subfamily 0 group B member 1)
- GZMK (granzyme K)
- POU3F2 (POU class 3 homeobox 2)
- APAF1 (apoptotic peptidase activating factor 1)
- KDM5B (lysine demethylase 5B)
- ARHGAP22 (Rho GTPase activating protein 22)
- TCP10L (t-complex 10 like)
- PROM1 (prominin 1)
- PRAMEF11 (PRAME family member 11)
- ITPKA (inositol-trisphosphate 3-kinase A)
- HIC2 (HIC ZBTB transcriptional repressor 2)
- PATJ (PATJ crumbs cell polarity complex component)
- NR3C2 (nuclear receptor subfamily 3 group C member 2)
- MVB12B (multivesicular body subunit 12B)
- KAZALD1 (Kazal type serine peptidase inhibitor domain 1)
- HTR5A (5-hydroxytryptamine receptor 5A)
- ARID4B (AT-rich interaction domain 4B)
- IDH3A (isocitrate dehydrogenase (NAD(+)) 3 catalytic subunit alpha)
- CMAS (cytidine monophosphate N-acetylneuraminic acid synthetase)
- SULT1E1 (sulfotransferase family 1E member 1)
- HSPG2 (heparan sulfate proteoglycan 2)
- TBC1D1 (TBC1 domain family member 1)
- KLHDC8A (kelch domain containing 8A)
- KAZN (kazrin, periplakin interacting protein)
- ESR1 (estrogen receptor 1)
- PLD1 (phospholipase D1)
- ALG12 (ALG12 alpha-1,6-mannosyltransferase)
- TGM2 (transglutaminase 2)
- ACAA2 (acetyl-CoA acyltransferase 2)
- IGF1R (insulin like growth factor 1 receptor)
- CUL5 (cullin 5)
- ZNF83 (zinc finger protein 83)
- LOX (lysyl oxidase)
- ZNF512B (zinc finger protein 512B)
- YRDC (yrdC N6-threonylcarbamoyltransferase domain containing)
- NOS2 (nitric oxide synthase 2)
- ZSCAN18 (zinc finger and SCAN domain containing 18)
- ADD3 (adducin 3)
- ATXN2L (ataxin 2 like)
- MACO1 (macoilin 1)
- AKAP13 (A-kinase anchoring protein 13)
- APMAP (adipocyte plasma membrane associated protein)
- OR10J1 (olfactory receptor family 10 subfamily J member 1)
- INO80B (INO80 complex subunit B)
- JMJD7 (jumonji domain containing 7)
- NR0B2 (nuclear receptor subfamily 0 group B member 2)
- IGLV6-57 (immunoglobulin lambda variable 6-57)
- COCH (cochlin)
- IGF2R (insulin like growth factor 2 receptor)
- KLK13 (kallikrein related peptidase 13)
- IQCH (IQ motif containing H)
- CYLD (CYLD lysine 63 deubiquitinase)
- NR3C1 (nuclear receptor subfamily 3 group C member 1)
- OSBPL7 (oxysterol binding protein like 7)
- KRT4 (keratin 4)
- TRAPPC6A (trafficking protein particle complex subunit 6A)
- KCNJ3 (potassium inwardly rectifying channel subfamily J member 3)
- AGL (amylo-alpha-1,6-glucosidase and 4-alpha-glucanotransferase)
- ATG12 (autophagy related 12)
- BCKDHB (branched chain keto acid dehydrogenase E1 subunit beta)
- ADAM17 (ADAM metallopeptidase domain 17)
- DICER1 (dicer 1, ribonuclease III)
- ULK2 (unc-51 like autophagy activating kinase 2)
- KBTBD11 (kelch repeat and BTB domain containing 11)
- PRR16 (proline rich 16)
- GJB3 (gap junction protein beta 3)
- DTX2 (deltex E3 ubiquitin ligase 2)
- NR4A2 (nuclear receptor subfamily 4 group A member 2)
- XK (X-linked Kx blood group antigen, Kell and VPS13A binding protein)
- AHCYL2 (adenosylhomocysteinase like 2)
- IQGAP1 (IQ motif containing GTPase activating protein 1)
- RETSAT (retinol saturase)
- IFI44L (interferon induced protein 44 like)
- PTMA (prothymosin alpha)
- MTCL1 (microtubule crosslinking factor 1)
- PPFIBP2 (PPFIB scaffold protein 2)
- CFI (complement factor I)
- PTPRC (protein tyrosine phosphatase receptor type C)
- HUS1 (HUS1 checkpoint clamp component)
- PRPF18 (pre-mRNA processing factor 18)
- TGFB2 (transforming growth factor beta 2)
- MAPRE3 (microtubule associated protein RP/EB family member 3)
- NRP1 (neuropilin 1)
- PAH (phenylalanine hydroxylase)
- P2RY2 (purinergic receptor P2Y2)
- XPNPEP2 (X-prolyl aminopeptidase 2)
- NPHS1 (NPHS1 adhesion molecule, nephrin)
- LRP3 (LDL receptor related protein 3)
- ANXA2P2 (annexin A2 pseudogene 2)
- OGT (O-linked N-acetylglucosamine (GlcNAc) transferase)
- HNRNPA3 (heterogeneous nuclear ribonucleoprotein A3)
- CLN8 (CLN8 transmembrane ER and ERGIC protein)
- TM4SF1 (transmembrane 4 L six family member 1)
- HACL2 (2-hydroxyacyl-CoA lyase 2)
- RBCK1 (RANBP2-type and C3HC4-type zinc finger containing 1)
- ALMS1 (ALMS1 centrosome and basal body associated protein)
- IL22RA1 (interleukin 22 receptor subunit alpha 1)
- DKFZP434A062 (uncharacterized LOC26102)
- BBIP1 (BBSome interacting protein 1)
- EPHA3 (EPH receptor A3)
- CLCNKB (chloride voltage-gated channel Kb)
- PHC1 (polyhomeotic homolog 1)
- ARHGAP19 (Rho GTPase activating protein 19)
- NPAS1 (neuronal PAS domain protein 1)
- MSX1 (msh homeobox 1)
- TMEM62 (transmembrane protein 62)
- P2RY14 (purinergic receptor P2Y14)
- PRDM2 (PR/SET domain 2)
- COPZ1 (coat protein complex I subunit zeta 1)
- COX7C (cytochrome c oxidase subunit 7C)
- LDOC1 (LDOC1 regulator of NFKB signaling)
- BMAL1 (basic helix-loop-helix ARNT like 1)
- NAP1L1 (nucleosome assembly protein 1 like 1)
- PSG1 (pregnancy specific beta-1-glycoprotein 1)
- IFNW1 (interferon omega 1)
- ITIH3 (inter-alpha-trypsin inhibitor heavy chain 3)
- FEN1 (flap structure-specific endonuclease 1)
- UCP3 (uncoupling protein 3)
- TGM1 (transglutaminase 1)
- INF2 (inverted formin 2)
- PLXNB2 (plexin B2)
- CCND2 (cyclin D2)
- DPH2 (diphthamide biosynthesis 2)
- PPP2R5D (protein phosphatase 2 regulatory subunit B'delta)
- CACNB2 (calcium voltage-gated channel auxiliary subunit beta 2)
- C6orf62 (chromosome 6 open reading frame 62)
- TOX4 (TOX high mobility group box family member 4)
- IGFALS (insulin like growth factor binding protein acid labile subunit)
- ANXA2P1 (annexin A2 pseudogene 1)

Down-regulated or lower (104):
- A1CF (APOBEC1 complementation factor)
- ABLIM1 (actin binding LIM protein 1)
- ACOX3 (acyl-CoA oxidase 3, pristanoyl)
- ADAMTS2 (ADAM metallopeptidase with thrombospondin type 1 motif 2)
- ADCY2 (adenylate cyclase 2)
- ADH7 (alcohol dehydrogenase 7 (class IV), mu or sigma polypeptide)
- ADO (2-aminoethanethiol dioxygenase)
- ADRB3 (adrenoceptor beta 3)
- AGFG1 (ArfGAP with FG repeats 1)
- AKR1C3 (aldo-keto reductase family 1 member C3)
- AP3S2 (adaptor related protein complex 3 subunit sigma 2)
- APOE (apolipoprotein E)
- APPBP2 (amyloid beta precursor protein binding protein 2)
- ARHGAP25 (Rho GTPase activating protein 25)
- ARID1A (AT-rich interaction domain 1A)
- ARID5B (AT-rich interaction domain 5B)
- ARL4D (ARF like GTPase 4D)
- ATG9A (autophagy related 9A)
- ATP6V0A2 (ATPase H+ transporting V0 subunit a2)
- ATRN (attractin)
- BABAM2 (BRISC and BRCA1 A complex member 2)
- BAG4 (BAG cochaperone 4)
- BMP15 (bone morphogenetic protein 15)
- BNC2 (basonuclin zinc finger protein 2)
- BTC (betacellulin)
- CA4 (carbonic anhydrase 4)
- CALML5 (calmodulin like 5)
- CARMIL1 (capping protein regulator and myosin 1 linker 1)
- CASP3 (caspase 3)
- CD163 (CD163 molecule)
- CD6 (CD6 molecule)
- CENPC (centromere protein C)
- CEP83 (centrosomal protein 83)
- CEP85 (centrosomal protein 85)
- CHI3L1 (chitinase 3 like 1)
- CHKA (choline kinase alpha)
- CHRNA1 (cholinergic receptor nicotinic alpha 1 subunit)
- CLEC16A (C-type lectin domain containing 16A)
- CLPP (caseinolytic mitochondrial matrix peptidase proteolytic subunit)
- CNTLN (centlein)
- COG4 (component of oligomeric golgi complex 4)
- COG7 (component of oligomeric golgi complex 7)
- COPZ2 (coat protein complex I subunit zeta 2)
- CORO1A (coronin 1A)
- CPS1 (carbamoyl-phosphate synthase 1)
- CYP3A5 (cytochrome P450 family 3 subfamily A member 5)
- CYRIA (CYFIP related Rac1 interactor A)
- DAG1 (dystroglycan 1)
- DAXX (death domain associated protein)
- DEPDC5 (DEP domain containing 5, GATOR1 subcomplex subunit)
- DHRS9 (dehydrogenase/reductase 9)
- DLK2 (delta like non-canonical Notch ligand 2)
- DNAH6 (dynein axonemal heavy chain 6)
- DNAJA3 (DnaJ heat shock protein family (Hsp40) member A3)
- DR1 (down-regulator of transcription 1)
- EED (embryonic ectoderm development)
- EGR1 (early growth response 1)
- ELAVL1 (ELAV like RNA binding protein 1)
- EML3 (EMAP like 3)
- ESR1 (estrogen receptor 1)
- ESRRA (estrogen related receptor alpha)
- ESS2 (ess-2 spliceosome associated protein)
- FBXL12 (F-box and leucine rich repeat protein 12)
- FKBP4 (FKBP prolyl isomerase 4)
- FOXO1 (forkhead box O1)
- GATA3 (GATA binding protein 3)
- GDPD5 (glycerophosphodiester phosphodiesterase domain containing 5)
- GMIP (GEM interacting protein)
- GTF2E2 (general transcription factor IIE subunit 2)
- HDAC6 (histone deacetylase 6)
- HFE (homeostatic iron regulator)
- HLA-DMA (major histocompatibility complex, class II, DM alpha)
- HROB (homologous recombination factor with OB-fold)
- HSPH1 (heat shock protein family H (Hsp110) member 1)
- ICAM3 (intercellular adhesion molecule 3)
- IGFBP1 (insulin like growth factor binding protein 1)
- IGHM (immunoglobulin heavy constant mu)
- IPO13 (importin 13)
- JADE2 (jade family PHD finger 2)
- JMJD6 (jumonji domain containing 6, arginine demethylase and lysine hydroxylase)
- KAT6A (lysine acetyltransferase 6A)
- KLHL21 (kelch like family member 21)
- MELK (maternal embryonic leucine zipper kinase)
- MNAT1 (MNAT1 component of CDK activating kinase)
- MUC1 (mucin 1, cell surface associated)
- NMT1 (N-myristoyltransferase 1)
- NPEPL1 (aminopeptidase like 1)
- OXA1L (OXA1L mitochondrial inner membrane insertase)
- PAK6 (p21 (RAC1) activated kinase 6)
- PRKAR1B (protein kinase cAMP-dependent type I regulatory subunit beta)
- PTK2B (protein tyrosine kinase 2 beta)
- REX1BD (required for excision 1-B domain containing)
- RFX5 (regulatory factor X5)
- RNH1 (ribonuclease/angiogenin inhibitor 1)
- RPN1 (ribophorin I)
- SH3BP5 (SH3 domain binding protein 5)
- SMNDC1 (survival motor neuron domain containing 1)
- SPAG7 (sperm associated antigen 7)
- STAT3 (signal transducer and activator of transcription 3)
- TFDP1 (transcription factor Dp-1)
- TMCO1 (transmembrane and coiled-coil domains 1)
- TMEM97 (transmembrane protein 97)
- USP14 (ubiquitin specific peptidase 14)
- ZNF586 (zinc finger protein 586)
